Organism: Homo sapiens
Source: Enrichr library LINCS L1000 Chem Pert
Set type: genes differentially expressed after treatment with a drug or compound
Resource: https://clue.io/

Up-regulated or higher (43):
ACKR4 API5 APOA1 ATF1 ATP2A3 ATP2B2 BABAM2 BAG4 BMAL1 CD24 CLN3 COBLL1 COMT CPT1A CSTF1 CTDSP1 DCAF11 DDX23 DDX31 DMWD DNASE2 DPT EXTL3 FN1 GP2
HEMK1 HLF HLTF HNRNPH3 HSPA1A HSPG2 KCNA2 LHCGR MTERF3 NOLC1 PRKACA PTK2B PXN RNH1 RRN3 SMNDC1 TBC1D1 TMEM267

Down-regulated or lower (16):
- ACTB (actin beta)
- ASAH1 (N-acylsphingosine amidohydrolase 1)
- CEMP1 (cementum protein 1)
- ELK1 (ETS transcription factor ELK1)
- ITGB5 (integrin subunit beta 5)
- KLHL21 (kelch like family member 21)
- LRPAP1 (LDL receptor related protein associated protein 1)
- LSM14A (LSM14A mRNA processing body assembly factor)
- MAPKAPK2 (MAPK activated protein kinase 2)
- S100A13 (S100 calcium binding protein A13)
- SULT1E1 (sulfotransferase family 1E member 1)
- TM4SF1 (transmembrane 4 L six family member 1)
- ZNF821 (zinc finger protein 821)
- ZNF862 (zinc finger protein 862)
- ZWILCH (zwilch kinetochore protein)
- ZWINT (ZW10 interacting kinetochore protein)

Gene set: CPC011 PC3 6H-zafirlukast-10.0
